# CPC001 VCAP 24H-nisoxetine hydrochloride-10.0

Organism: Homo sapiens
Source: Enrichr library LINCS L1000 Chem Pert
Set type: genes differentially expressed after treatment with a drug or compound
Resource: https://clue.io/

Up-regulated or higher (9):
- BUB1 (BUB1 mitotic checkpoint serine/threonine kinase)
- DHRS2 (dehydrogenase/reductase 2)
- JADE2 (jade family PHD finger 2)
- CACNB1 (calcium voltage-gated channel auxiliary subunit beta 1)
- OXA1L (OXA1L mitochondrial inner membrane insertase)
- CA12 (carbonic anhydrase 12)
- FN1 (fibronectin 1)
- CAPRIN1 (cell cycle associated protein 1)
- ARHGAP28 (Rho GTPase activating protein 28)

Down-regulated or lower (13):
DTX2 MSX1 NOX4 PRPF18 PATJ PARM1 KCTD14 NOX5 PGAM1 CALU COPS7B CAD RPA1
